Gene list: runx1 18671852 e8dot5 lof mouse gpl1261 gds1511
Species: Mus musculus
Database: Enrichr library TF-LOF Expression from GEO
Study: GDS1511
Set type: genes differentially expressed after knockdown, knockout, mutation or overexpression of the named gene
Resource: http://www.ncbi.nlm.nih.gov/geo/

Up-regulated or higher (143):
- 1110002E22Rik (RIKEN cDNA 1110002E22 gene)
- 130004C03
- 1440304_AT
- 1700034E13Rik (RIKEN cDNA 1700034E13 gene)
- 3110054G05Rik (RIKEN cDNA 3110054G05 gene)
- 4933423K11Rik (RIKEN cDNA 4933423K11 gene)
- 5430430K15Rik (RIKEN cDNA 5430430K15 gene)
- 5430434G16Rik (RIKEN cDNA 5430434G16 gene)
- 5730406E14Rik (RIKEN cDNA 5730406E14 gene)
- 8030448K23Rik (RIKEN cDNA 8030448K23 gene)
- A1cf (APOBEC1 complementation factor)
- A330094K24Rik (RIKEN cDNA A330094K24 gene)
- A930041H05Rik (RIKEN cDNA A930041H05 gene)
- Acadsb (acyl-Coenzyme A dehydrogenase, short/branched chain)
- Acot2 (acyl-CoA thioesterase 2)
- Agfg1 (ArfGAP with FG repeats 1)
- Agmo (alkylglycerol monooxygenase)
- AI427549
- Atrnl1 (attractin like 1)
- Atxn1l (ataxin 1-like)
- AV314270
- AV318383
- AV339322
- BB022048
- BB077622
- BB155176
- BB168181 (expressed sequence BB168181)
- BB507936
- Bclaf1 (BCL2-associated transcription factor 1)
- BE692322
- BE994554
- BF020710
- BG064993
- BG067935
- BG076154
- BM120751
- BM202709
- BM205229
- BM239512
- BM240122
- BM250340
- C76393
- C78339
- Cdca4 (cell division cycle associated 4)
- Cfap36 (cilia and flagella associated protein 36)
- Crb3 (crumbs family member 3)
- Crppa (CDP-L-ribitol pyrophosphorylase A)
- Cstf2t (cleavage stimulation factor, 3' pre-RNA subunit 2, tau)
- Cyb5r3 (cytochrome b5 reductase 3)
- Cyb5r4 (cytochrome b5 reductase 4)
- Dctpp1 (dCTP pyrophosphatase 1)
- Dnai1 (dynein axonemal intermediate chain 1)
- Dtwd1 (DTW domain containing 1)
- E130112B07Rik (RIKEN cDNA E130112B07 gene)
- E2f5 (E2F transcription factor 5)
- Elovl7 (ELOVL fatty acid elongase 7)
- Emcn (endomucin)
- Erap1 (endoplasmic reticulum aminopeptidase 1)
- Etfrf1 (electron transfer flavoprotein regulatory factor 1)
- Gabra3 (gamma-aminobutyric acid type A receptor subunit alpha 3)
- Glis3 (GLIS family zinc finger 3)
- Gm12072 (predicted gene 12072)
- GM3120
- Gm9564 (predicted gene 9564)
- Gmps (guanine monophosphate synthetase)
- Gng2 (guanine nucleotide binding protein (G protein), gamma 2)
- Gngt1 (guanine nucleotide binding protein (G protein), gamma transducing activity polypeptide 1)
- Gtf2e1 (general transcription factor II E, polypeptide 1 (alpha subunit))
- Gxylt2 (glucoside xylosyltransferase 2)
- Haus7 (HAUS augmin-like complex, subunit 7)
- Hells (helicase, lymphoid specific)
- Hid1 (HID1 domain containing)
- Hoxa10 (homeobox A10)
- Hspb7 (heat shock protein family B (small) member 7)
- Idi1 (isopentenyl-diphosphate delta isomerase)
- Ifi44l (interferon-induced protein 44 like)
- Kbtbd7 (kelch repeat and BTB (POZ) domain containing 7)
- Klc4 (kinesin light chain 4)
- Klhl24 (kelch-like 24)
- Klk7 (kallikrein related-peptidase 7 (chymotryptic, stratum corneum))
- Klrk1 (killer cell lectin-like receptor subfamily K, member 1)
- Lhx8 (LIM homeobox protein 8)
- Lrrk2 (leucine-rich repeat kinase 2)
- Mex3b (mex3 RNA binding family member B)
- Mmd (monocyte to macrophage differentiation-associated)
- Mmp17 (matrix metallopeptidase 17)
- Myf6 (myogenic factor 6)
- Myl12b (myosin, light chain 12B, regulatory)
- Myoc (myocilin)
- Particl (promoter of Mat2a antisense radiation induced circulating long non-coding RNA)
- Pcdhb17 (protocadherin beta 17)
- Pcna (proliferating cell nuclear antigen)
- Ccn3 (cellular communication network factor 3)
- Pmp2 (peripheral myelin protein 2)
- Polr3k (polymerase (RNA) III (DNA directed) polypeptide K)
- Ppic (peptidylprolyl isomerase C)
- Ppp1r2 (protein phosphatase 1, regulatory inhibitor subunit 2)
- Ppp2r3c (protein phosphatase 2, regulatory subunit B'', gamma)
- Prl3c1 (prolactin family 3, subfamily c, member 1)
- Ptpn5 (protein tyrosine phosphatase, non-receptor type 5)
- Qki (quaking, KH domain containing RNA binding)
- Qprt (quinolinate phosphoribosyltransferase)
- Rasip1 (Ras interacting protein 1)
- Rbm18 (RNA binding motif protein 18)
- Rcor3 (REST corepressor 3)
- Rgs5 (regulator of G-protein signaling 5)
- Rida (reactive intermediate imine deaminase A homolog)
- Snurf (SNRPN upstream reading frame)
- Rp1 (retinitis pigmentosa 1 (human))
- Rps6ka6 (ribosomal protein S6 kinase A6)
- Rps6kb2 (ribosomal protein S6 kinase B2)
- Rsph3a (radial spoke 3A homolog (Chlamydomonas))
- Rtn4 (reticulon 4)
- Rwdd2a (RWD domain containing 2A)
- Saxo6 (stabilizer of axonemal microtubules 6)
- Serpinb1a (serine (or cysteine) peptidase inhibitor, clade B, member 1a)
- Six3 (sine oculis-related homeobox 3)
- Slc15a4 (solute carrier family 15, member 4)
- Slc18a1 (solute carrier family 18 (vesicular monoamine), member 1)
- Smim19 (small integral membrane protein 19)
- Sox5 (SRY (sex determining region Y)-box 5)
- Spo11 (SPO11 initiator of meiotic double stranded breaks)
- Srbd1 (S1 RNA binding domain 1)
- Srsf3 (serine and arginine-rich splicing factor 3)
- Ssna1 (SS nuclear autoantigen 1)
- St8sia3 (ST8 alpha-N-acetyl-neuraminide alpha-2,8-sialyltransferase 3)
- St8sia4 (ST8 alpha-N-acetyl-neuraminide alpha-2,8-sialyltransferase 4)
- Stim2 (stromal interaction molecule 2)
- Suv39h2 (suppressor of variegation 3-9 2)
- Synpo2 (synaptopodin 2)
- Tbr1 (T-box brain transcription factor 1)
- Tdo2 (tryptophan 2,3-dioxygenase)
- Tex38 (testis expressed 38)
- Tnni3 (troponin I, cardiac 3)
- Tnrc6c (trinucleotide repeat containing 6c)
- Tspan13 (tetraspanin 13)
- U2surp (U2 snRNP-associated SURP domain containing)
- Ubqlnl (ubiquilin-like)
- Ugt1a1 (UDP glucuronosyltransferase 1 family, polypeptide A1)
- Vkorc1l1 (vitamin K epoxide reductase complex, subunit 1-like 1)
- Vsnl1 (visinin-like 1)
- Zeb1 (zinc finger E-box binding homeobox 1)
- Zfp941 (zinc finger protein 941)

Down-regulated or lower (188):
Setdb2 Mcph1 BI466877 Ccdc7a Rhbdd2 BB502175 Tut7 Ccn5 Dmwd Wdr13 Nup214 Kctd6 Zpbp Vmac Gm12159 Zfy2 Pofut1 Tfrc Slc35h1 Rpsa Rapgef3 Kat14 Lyzl6 Prrc2a Edrf1
Mc3r BE852876 Zbtb40 Agmat Rfng AV254756 AU067700 Dsp Dusp11 Map7 Atg4d Git2 Susd3 Auts2 Klrb1b BM237493 4632433K11Rik Trim8 Irf3 AI846596 Gatb Ficd Gata3os D14Ertd426e Gm3173
LOC100504708 Marchf1 Trpc3 Rilpl2 Cd2bp2 BB750724 Fbxw23 Wdr62 C77651 Mx1 Adam15 Erc1 Ppargc1a Papss2 Galnt6 Map3k6 Qtgal Timm44 Omp AF366264 Ptprk BE948370 Lemd3 Anks1 BB536254
Ucn BB218653 Pvr Klhdc3 Fndc7 AI551516 Eif4e2 BG067520 Susd4 Gpr85 Gm829 2610037D02Rik Adap2 Ext1 Wdfy1 Letm1 Nfxl1 BF472124 Sez6l Gcn1 Pkmyt1 Bcl2 Nans Pisd AI428845
Tcf7l1 Chrnb2 Egln1 Kcnq2 IL1F9 Kdm6a Krtap13-22 Cbx7 Ap5z1 Gm3363 Maged2 Slc38a10 Stim1 BG070100 Gm10010 Ndufs8 Nr2f2 Plb1 1600022D10Rik Otud5 Peg10 Trip11 Ifngr2 Iah1 Fgfr3
Ms4a2 Gcsam BB141909 BB198529 Cmtm2a 1700121N20Rik Eef1akmt1 2700079J08Rik Opcml St6galnac2 Ddx54 Dnm2 4930552N02Rik Trmt13 Wwtr1 Fdft1 B830032F12 Foxs1 Bsdc1 BB529317 Mapkbp1 Aar2 Cacnb3 AV230021 Pkn3
4930518P08Rik Smpd1 C530044C16Rik Rbl2 9430019H13Rik Tln1 Sync BM234464 Ppp2cb D16Ertd778e 1810030O07Rik Tcf25 BC022687 Misfa Trim62 GM19831 2310040G07Rik Cdrt4os1 Usp43 Serpina1f Tmem259 BM239546 Ptprs Mmp11 C77550
Cdc34 BG073119 Ctsb Podxl Wdfy4 Gm5082 Grn Nmrk1 AI642124 Gipr Tmed5 Plac8l1 4930486A15Rik
